# GPR26 knockdown 96h A375

Organism: Homo sapiens
Source: Enrichr library L1000 Kinase and GPCR Perturbations
Set type: genes differentially expressed after knockdown, knockout, mutation or overexpression of the named gene
Resource: https://clue.io/

Up-regulated or higher (300):
AZI2, PCDHGA11, PTCD1, KIAA0509, TF, SLC9A3, KXD1, CEP41, IGKV1-5, TAOK2, R3HCC1L, ZNF268, ORC5, DISC1, ITFG2, CLTCL1, EIF2S1, NFATC2IP, MTNAP1, PPARD, MRPS12, NEUROG3, IL4R, TRMT1, CRHR2,
ANP32CP, AKAP8, RAPGEF1, MRPL57, OR1E1, NR0B2, SLC18A3, TCAF1, ENTPD5, HLX, SLIRP, GPR4, SNTG2, IBA57, AGFG2, DNAH9, HOXA5, ALPI, ZFAND6, RAB40C, CHEK2, RBM5, DHRS7B, MTHFR, FBL,
MYCT1, TBL3, SLC6A11, TMEM74B, PLXNA2, THRA, EPCIP, GJA3, GPR50, ACOX1, EFCAB6, DSN1, MUM1, ECSIT, SSBP1, KIR2DL4, MAPK4, DNAAF1, RDH8, SOX12, TAF9, CBX2, DNAJC4, UBASH3A, CTNNA2,
PRKCQ, CEBPE, CSNK1G1, POGLUT1, MSANTD2, TRAF6, RASA3, ZBTB17, KIFBP, CORT, MCM3AP, BCL2L10, COLQ, CD209, ZNF343, LMAN1, CDK5R1, GSTM5, DUX4L8, GPR63, ARMC7, AGGF1, VPS33B, HEXA, TREM2,
TSKS, OCM2, NME5, PHAF1, BFAR, FAM215A, RXRB, IFNA10, TERT, RPL37, NMUR1, EIF3E, VASP, ATF6, SPATA7, FAM20B, MAST1, VPS11, IL9R, DNAH17, NFE2L2, FGF7, SPAM1, ZNF324B, ATG3,
RGS12, ITPR2, OR2C1, MAPK8, SPINK4, EPN2, OSBPL7, LRRC37BP1, STK25, PLA2G2D, SETD3, KAZN, NYX, MKRN7P, IL32, TRMO, CCT8, DCAF4, PPIP5K1, GNA11, DKK3, IL1B, PDGFB, PPP1R9A, AVPR1B,
PAFAH2, NDUFC2, C10orf95, NDUFS6, CC2D2B, TCTN3, TECPR2, PTPN12, KLHL22, CCDC70, RAB15, PRKAR2A, RTL8A, PARN, TONSL, DALRD3, C5, CLCN1, IKZF1, PIK3IP1, FBXL15, LINC00837, LSM12, GABRB1, NPEPL1,
ZKSCAN7, WEE1, H3-4, BIRC7, POGZ, DCAKD, KCNK13, BTG2, MFAP5, EXTL3, EML1, GLOD4, FOXD2, HOXA3, SP3P, TDRD12, HTR5A, TRAPPC13, P2RX2, E2F2, ASMTL-AS1, ZNF79, CFDP1, DSCC1, RNF128,
ASCL3, IFT38, SYK, ZNF74, EXOC3, DNAJA4, CLEC16A, AGAP2, F10, VCX2, PKD1, GALK2, PDCD6, CROCCP3, OR10H2, ZNF212, ITGA2, HTR1A, OTOF, DAP3, OSTM1, SIX5, TCEA2, HS6ST1, DGKQ,
BBIP1, EXOSC4, RPLP2, MAP4K5, ART4, NKX2-1, OTUB1, HERC1, NECAP2, SOX9, PEX16, HIGD2A, TRIM23, C10orf88, BTRC, RPS2P45, GPR137, ID2, FEM1B, RAI14, GDF15, MRPL41, UGGT2, PTDSS2, SNRPG,
SH2D3C, PLIN3, RPAIN, COX4I1, TEX28, SLC4A5, CAPN9, KRT75, RPA4, ARID3A, RAPGEF3, PRM1, STMN3, WIF1, VDAC3, GBX1, RIC3, TMEM143, ZNF814, SDC2, DLGAP4, HOXB8, CCIN, CGA, CD40,
POLD3, TELO2, HOXD1, PCNX2, KATNBL1, HINFP, CYRIB, FGFR3, DDX3X, ADH6, SHBG, LAMC2, SIPA1L3, KCNIP1, PDPR, CGRRF1, NRSN2, TMEM212, MAP2K7, MTERF3, TRPC2, SLC1A6, PIPOX, NCR2, SMAD5-AS1

Down-regulated or lower (300):
AAAS, AARS1, ABCC3, ABHD6, ACADVL, ACP1, ACTR1B, ADAM20, ADAMTS12, ADGRA2, AGO1, ALDOAP2, ALOX15, AMDHD2, ANAPC2, ANXA13, AP5S1, APOBR, AR, ARFGAP2, ATP12A, ATXN10, ATXN7L1, AURKC, BACE1,
BDKRB2, BLVRB, BTN1A1, C11orf58, CAMK2G, CAPN1, CAPRIN1, CAPZB, CAT, CBX5, CCDC134, CCDC9, CCKBR, CCNT1, CCR10, CD82, CDH18, CDK18, CEACAM8, CELSR1, CENPN, CEP97, CFAP298, CHD9, CHMP3,
CHPF2, CLEC1A, CLEC1B, CNN1, COG2, COTL1, CRTAM, CSK, CTNNA3, CUL2, CYP2J2, DCLRE1B, DDX10, DHX15, DIP2C, DIS3, DLEU1, DNM2, DOCK2, DOLK, DST, E2F4, EHBP1L1, EIF4A1, ENDOD1,
EPHB2, EPOR, ERO1B, EXO1, FERRY3, FGF16, FHIP2B, FMNL1, FOXN1, FSTL4, FTL, G6PC3, GABRR2, GAPVD1, GAS8-AS1, GBF1, GCHFR, GFPT2, GLB1L, GLG1, GLO1, GNB1, GPR52, GREB1L, GRHPR,
GRM8, GTF3C2, GUCA1A, H3C12, HGSNAT, HIPK1, HIVEP3, HMGN5, HOXA1, HS3ST1, HS3ST3B1, HSD11B2, HSD17B11, IKZF4, IL1RAPL1, INPP4B, INSL4, INTS12, IRAK1, IRF4, JMJD6, KCNA10, KCND3, KCNJ3, KDELR2,
KDM3B, KIAA0513, KIR2DL2, KIR3DX1, KLHL4, KLHL7, KLRK1, KPTN, LDHB, LILRA5, LIMD1, LINC03124, LOC730101, LOXL1, LPCAT3, LPIN1, LRP10, LRRC15, LRRN2, MAGEC1, MAGEC2, MAN1A2, MAN1B1, MAP1B, MAP1LC3C,
MARK2, MASP1, MCM6, MED17, MELTF, METTL17, MFF, MOXD1, MS4A2, MYO5C, N4BP2L2-IT2, NAA16, NAA60, NCAPG, NCOA1, NCOR1, NIPSNAP1, NUDT7, OCLM, ONECUT1, OTULINL, PAPOLA, PARD6B, PCDH12, PDIA3,
PDIA6, PGRMC1, PIGC, PLAA, PLCD1, PLD1, PLEKHG6, PNPO, POLA2, POLR3F, PPP1R12B, PRDM2, PRDM5, PRR5, PSMB8, RAB26, RAB30, RAB4B, RAMP3, RASL12, RBFA, RCC1L, RCN1, RECQL5, RERE,
REST, RHBDF2, RNF121, RNF7, RNFT1, RNPEPL1, RPA2, RPL13, RPL13P5, RPL27, RPS28, RPS9, SARS2, SART1, SAYSD1, SCAMP2, SCARB1, SCEL, SCGN, SCLY, SCP2, SDC3, SEC24D, SECTM1, SELENBP1,
SEMA4A, SIGLEC6, SIGLEC7, SINHCAF, SLC14A2, SLC16A6, SLC17A1, SLC19A3, SLC22A2, SLC9A5, SMC3, SNAP25, SNX17, SOCS3, SORT1, SP140L, SPCS3, SPHK2, STAU2, STK32B, SYNGR1, TAPT1, TAX1BP3, TBC1D16, TBXT,
TCL6, TES, TEX2, TFB2M, TGFB1, TGFBI, THTPA, THUMPD2, TKT, TM9SF1, TMBIM1, TMCO1, TMEM109, TMEM242, TMEM43, TMEM8B, TMPRSS11D, TMPRSS11E, TMX4, TNFRSF17, TNK1, TOP3A, TRAPPC14, TRD, TRGV5,
TRPV4, TSC1, TSPAN32, TSPAN4, TSPO2, TTC3, TTF1, TYK2, TYMS, UBAP1, UBB, UBE2L6, UBN1, UCP3, ULK4, USP15, USP18, USP9Y, VAMP4, WIPF1, XPO1, ZIC4, ZNF556, ZNF639, ZNF835
